TYRO3 knockdown 96h HT29
Homo sapiens, Enrichr library L1000 Kinase and GPCR Perturbations

Set type: genes differentially expressed after knockdown, knockout, mutation or overexpression of the named gene
Resource: https://clue.io/

Up-regulated or higher (300):
SPACA1, TONSL, LPAL2, PPFIBP2, NPC2, FAM53B, ASL, HNF1A, TLE6, PLEKHH3, ABCD2, VAC14, MORN1, MRPL58, PALB2, APBA3, DDX28, SPN, CCDC33, AQR, MPC2, SLC5A4, MTMR1, DNASE2B, EPB41L4A,
CFAP410, STAMBPL1, COQ4, MTNR1A, ADCY10, DRD2, CHD3, PPP2R2B, RTEL1, RBM6, NDUFC2, MAIP1, SMIM2, HOXD12, ACAP2, ALK, BORCS8, HNRNPUL1, LOC257152, RPS23, VN1R1, PRCP, CADM4, ANAPC2, FASTKD2,
HTR1E, FGF12, HEXA-AS1, IFI35, GSDMB, ZBTB7C, GLP1R, SLC5A7, NELL1, UTP14A, ABCB8, ABO, HES2, GARNL3, PHOX2A, ECEL1, TMPRSS5, SMAP1, ACTA2, PLAG1, AKIRIN2-AS1, SLC12A4, DTX2, GCN1, PPARD,
RAB40B, NSUN7, EYA3, MYH13, NOS1, ULK4, DRD3, IRS4, TOR4A, ZSCAN2, CRYBA4, GNL3LP1, SNTG2, IL21, ACAD10, NOL10, ZNF174, EEF1B2, HTN3, CPLX2, KIAA0087, MOCS3, ZNF37BP, RPAP1, TUT1,
P4HB, GPR37L1, CHRNA10, CHRNB3, FAM120C, KLHL36, MADCAM1, GNAI1, ULBP1, DDX4, CEMP1, VSX1, ODAD2, BIRC7, RPS19, ESRRA, LOC100507630, R3HDM4, RPE, MTSS2, SNRNP200, LTC4S, NCKAP1, CHRNE, KCNIP1,
GRK1, STATH, LOC399904, ASPHD1, FBXO24, ESR1, WDR25, RNF40, GMPPA, GTF3C3, SSTR5, LMX1B, C2orf72, RECQL5, KCNJ13, NME7, FMO6P, PSMB1, PDCD1, SIGLEC8, PATZ1, PPP2R5A, TRIM5, DBH, APOBEC1,
MLXIPL, MTERF1, AMN, VILL, MROH9, ADAM5, HAND2-AS1, DLG4, DOCK6, RAB6A, SLC22A2, PKDREJ, CEP152, PAPPA2, PCDH1, GLRX3, FUT2, NTN3, PLA2G2E, SNCA, CT62, PSG9, EXOSC5, FOXN2, CEBPG,
RPL32, EHBP1L1, GDF11, CD7, MSRA, ZNF384, PEX16, LOC100130741, PRG4, BAD, HAPLN1, IDS, TMPRSS11D, ANKS1B, ASCL2, UFM1, SYN3, SPP1, LINC02249, CBLB, RCVRN, PTGER3, GOLGA6A, DTNA, PPIAL4A,
SBNO2, SIRT5, LOC440792, ARB2A, SDHD, SUCLG1, IL18R1, AFF3, ATXN3, AP4E1, KRT37, SLC18A3, FGF8, AVPR2, MKLN1, RBMS1, OR7A17, MUC7, MED18, TPK1, LRIT1, RGS12, TAAR3P, PSPN, PSMD9,
EPCIP, SLC16A8, ZNF205, KCND1, FRAS1, CCT8, PDC, SHOX, SCARA3, TIMM17A, SLC6A11, NRTN, CDKL5, ITGA3, IL3RA, ADORA1, MUC8, PCDHGA11, GABRA3, MAPK3, P2RX2, GFER, MYL7, SLC1A4, NABP2,
RAB3IL1, CHMP2A, IGSF9B, EDEM2, CT55, ACTR8, REN, NPY6RP, NMT2, IFNA2, HLCS, GEMIN8, OR2J2, MUC6, METTL5, CMKLR2, LINC01711, SIL1, SLC26A2, MRPS12, SCT, NOX3, MAPKAPK5-AS1, KLK15, VPS33A,
SEMA4G, CDY1, OR12D2, ZNF343, TAF4, TRAF2, FOXP3, INSL6, KRT19P2, SUMO4, TMEM186, GATB, RARB, ICA1, FBXL18, RFC1, KLF8, SCAND2P, SLC16A3, DNAJC4, CTAGE1, SSBP1, YIF1B, PBOV1, ZBTB48

Down-regulated or lower (300):
STK38, INPP5E, GSTCD, FASLG, PDZRN4, IL13RA1, H2AX, BICC1, CACNB3, RSU1, CKLF, GRIN2D, DFFB, RYBP, TARDBP, PRDM13, SENP5, NCK2, PANK2, H2AC15, SGTA, SLC39A6, CRLF2, MS4A5, ZKSCAN7,
RMND5B, ANKRD36BP2, ACKR5, NSF, P3H1, PHF20L1, MAP2K5, SCMH1, HSD17B3, ECE1, SPDEF, PRKACB, ZNF41, HLA-DMB, TSPAN15, SUPT20H, LLGL1, MSRB1, NDST2, TMEM80, EHMT2, GRK4, USP33, PSTPIP2, SULT1B1,
IRF4, PRPH2, RXYLT1, TOR1A, MIF, SPECC1L, POPDC2, OXCT1, TRIM52, TAOK3, NAXD, NUSAP1, ZNF324, CD83, ZNF212, TMED2, TM2D1, PIWIL2, TNK1, SMARCD1, DPF3, FBXO28, CCSER2, RBFOX2, OXR1,
LENEP, CUTA, KHDRBS1, LAS1L, SYNC, GALT, POM121L9P, DTNB, SEMA4F, ERICH1, H2BC7, RRS1, CCL5, MAB21L4, POLR2C, GNAQ, CARS2, E2F1, GSTK1, ACAT2, SYK, HERC3, ZNF43, CRYBA2, TSSK1B,
CELF1, ENPP4, AFF1, DDX31, CYP7B1, IKBKE, SPP2, CYP19A1, TRPA1, AGK, LDHC, STUB1, BFSP1, NDUFB4, EPHA1, CTSZ, LSR, CYP4A11, RPGRIP1, MBOAT7, BRS3, RPS6, CEMIP2, C14orf93, CSRNP2,
RPH3A, PBX2, CNTNAP2, TOE1, ATP6V0D1, SORBS2, ZMYM4, LOC145678, OAZ3, OR1F2P, AFF4, LPIN1, GDF2, NBPF10, FAM120A, HBS1L, SPAG11B, HERC1, SEC62, INF2, TERF1, SEPTIN6, KRT35, NUP153, LARP1,
FAM13A, APOBEC3B, PLAC1, USP13, CNOT6, EXO5, TMEM223, RPS24, ARL2BP, SF3B1, LXN, PDHA2, PPP2R1B, GNA11, NPEPPS, ZNF286A, LARGE1, CDK19, LAT2, CRISP1, RPL10, NKAIN1, DNAL4, ECPAS, ARK2N,
MAP2K4, WNT2, HIP1R, ENOX2, TEX10, NDUFA6, LINC00342, PLA2G5, ZNF3, SCN11A, CFAP74, KLRK1, SLC25A20, BMPR1B, OR52A1, ST20, CTSS, POU2F1, CDC20, OGFOD3, SORBS1, FSCN3, PCDHA3, PLAC4, PLA2G12A,
TULP1, LMNB1, TMEM14A, NEURL1, SIGLEC5, PRPF4, KIF25, ADGRA2, APOF, ATP1B1, GPX5, UBE4B, RPS28, IFNA6, ZNF426, OR5I1, MCAM, CDH7, ACSM3, PBRM1, KRT76, PEX14, KMT2A, XPNPEP1, HGSNAT,
GAST, AGFG1, ULK2, MDM4, MOSPD2, WIPI2, PACC1, PLEKHM2, UBE2A, KIFC1, PTPRN, DRC4, ACTR2, BCR, PPP2R3B, CKAP2, HP1BP3, LOC441601, GPR45, IMPA2, UBXN4, SERPINE1, KCNA3, TMEM165, THTPA,
RHOH, ADAM7, OR7E156P, RMI1, ZNF202, RAB3A, GLRA2, PTGDR, USP34, KPNA1, LORICRIN, FOXA1, ADAM30, CEP250, POLD3, MAP7, POU6F1, PRAMEF11, RPA4, FRS3, PRR3, CUZD1, TTLL5, CCHCR1, LAPTM4A,
NLRP3, TBC1D19, GSAP, NOS1AP, KIFC3, RPN1, IKZF2, USP10, SLC25A17, FADS2, KRCC1, RPL13, SLC4A7, CD3E, AR, KLKB1, GSTT4, R3HDM1, RCN1, TMEM248, AMT, TCP11, EFS, CEP162, RBBP6
